# LJP006 MDAMB231 3H-AZD-8055-0.37

Organism: Homo sapiens
Source: Enrichr library LINCS L1000 Chem Pert
Set type: genes differentially expressed after treatment with a drug or compound
Resource: https://clue.io/

Up-regulated or higher (32):
ADGRF5, ANXA1, CALM3, CCL2, CD55, CDH11, GJA1, GPM6B, HERPUD1, HMOX1, HOPX, IGF1R, INSIG1, ITM2A, LBH, LDLR, LIMCH1, MYC, MYOF, NOTCH3, PAPSS2, PEG10, PLS3, RNASE1, RPS4Y1,
RPS5, SDC1, SERPINB2, SFTPA2, SFTPB, TFPI, UCHL1

Down-regulated or lower (31):
AZGP1, BAMBI, BEX1, CDC25A, CEACAM1, CEACAM7, CHD7, CLU, CXCL13, DACH1, ESR1, FABP5, GBP1, GNAS, HOXA10, HOXA5, IGF1, IGLV3-19, ITGA6, KLF4, NPTX2, NRN1, PDGFA, POLG2, RBP1,
RETREG1, RRS1, SLC16A1, SLC5A6, TFF3, TSPAN13
